Gene list: Propylthiouracil-625 mg/kg in CMC-Rat-Liver-3d
Species: Rattus norvegicus
Database: Enrichr library DrugMatrix
Set type: genes differentially expressed in rat or human cells and tissues after a compound
Resource: https://ntp.niehs.nih.gov/drugmatrix/

Up-regulated or higher (311):
LOC679725, Hadhb, Gchfr, Slc39a4, Thnsl2, Eif4ebp1, Mrpl17, Timm10, Nr0b2, Fads1, Spp2, Rack1, Olr1, Exosc5, Srrm2, Pccb, Ptgr1, Akr1d1, Ftcd, Itih3, Ivd, Slc27a2, Rpl10, Atp5pb, Cdh1,
Bri3, Pgrmc1, Orm1, Fkbp11, Slc25a20, Etf1, Cops4, C1qbp, Acsm2, Zeb1, Lamp2, Cpt1a, Cyp3a23-3a1, Ppcs, Slc22a18, Vdac2, Pfdn1, Acaa1b, Nqo1, Cmbl, Ugt2b15, Cyp1a2, Auh, Serpina3c, Tmem205,
Tmem14c, Hacl1, Dhrs1, Pgls, Grpel1, Gstm1, Gsta3, Bnip3l, Ankrd46, Tmt1a, Klf9, Ugdh, Psma4, Taldo1, Cavin3, Rnf10, Ephx1, Slco2b1, Abcb6, Retreg1, Ak3, C3, Cd14, Pfkfb1, Mfsd2a, Psma6,
Sod2, Dus1l, Pnpla2, Abcc2, Atp5mc2, Echs1, Psmd2, Rpl39, Ehhadh, Rnf139, Use1, Acat1, Cyb5a, Abcc3, Mterf4, Gdf15, Tbce, Dram2, Rps20, Rps19, Clu, Copz2, Pigr, Mrpl9, Slc37a4,
Scarb1, Hspb8, Fmo5, Fth1, RGD1564906, Masp2, Hsd17b2, Tmem41a, Stmp1, Timm13, Ca5a, Abhd14b, Rexo2, Rida, As3mt, Nipsnap3a, Pck1, Atp5f1c, Mtss1, Zfp354a, Stard10, Dhtkd1, Papolb, Gpat4, Washc3,
Eci3, Wbp2, Pgcka1, Stbd1, Retsat, Mrps33, Acaa2, Apoa2, Psme1, Prdx2, Prdx1, Clic2, Bckdhb, Tsku, Gamt, Mrpl14, Acsl4, Sds, Isyna1, Azgp1, Cox7b, Rmnd5a, Csad, Cldn3, Pdia3,
Slc22a1, Nr1i2, Manba, Gda, Ugp2, Npm1, Tfam, Pxmp4, Aox1, Srm, Cyp2c6, Acadm, Serpina11, Rps6, Csnk1d, Cmc1, Slc25a10, Pold4, Pcca, Sdf2l1, Eif2s2, Abat, Apoo, Rex1bd, Rbis,
Klf15, Tcea3, Hpn, Mrps23, Tmbim6, Chpt1, Psme4, Hdip1, Rpl12, Eef2, Srsf5, Cyp4f6, Babam2, Btf3, Fah, Lurap1l, Abtb1, Swi5, Haao, Sult1e1, Rnf130, Clk4, Ahcy, Kcnb1, Ubl3,
Nme2, Gstp1, Ndufs7, Cyp3a18, Selenbp1, Timm23, Serping1, Macrod1, Erlin1, Decr1, Rps8, Mpst, Il6r, Hexa, Hprt1, Hoga1, Ndufb5, Cd1d1, Zfand6, Gmppa, Slc38a2, Maob, Slc10a1, Hsd3b7, Cnot8,
Sar1b, Fmo3, Serpina3n, Rps10, Psmb7, Gc, Cd63, Aadac, CES5, Adh4, HSD3B, Lamtor2, Agt, Cmpk1, Ces1c, Cth, Lrpprc, Acadl, Reep6, Rps11, Ces1e, Rps15, UGT1A6, Churc1, Alas1,
Atp5f1d, Enpp2, Trappc6a, Plpbp, Rpl10a, Lamp1, Suclg1, Acy1, Polg, Xylb, Adi1, Uox, Ndufb11, Ddc, P4hb, Eif2s1, Acads, Gstt3, Creg1, Gsta2, Pyroxd2, Dcxr, Cidea, Pitpnb, Sod1,
Ebpl, Rab5if, Pmpca, Tmem176a, Lgals8, Gtf2h5, Akr7a3, Ethe1, Acadvl, Fads2, Prdx4, Slc38a3, Psma1, Rpsa, Tmem223, Acox1, Arf5, Tcp1, Paics, Gsr, Glyatl2, Klkb1, Isoc2b, Jade1, Irak1,
Gclm, Rdh16, Gstt1, Tpsb2, Dnajc3, Anapc5, Emc3, Cpt2, Pbld1, Herpud1

Down-regulated or lower (289):
Acly, Acox2, Acp2, Acss2, Acta2, Adh1c, Adhfe1, Adora3, Adss2, Aif1, Akr1c14, Alad, Alas2, Aldh3a2, Amacr, Amfr, Ang, Ankrd13c, Anxa1, Apcs, Apoa1, Apoa5, Apoc1, Apoe, Arhgef19,
Asgr1, Atf3, Atp5f1a, Atp5mc3, Atp6ap2, Avpr1a, Baat, Banf1, Bkgd, Bmal1, Bsg, C1qa, C1qb, C1qc, C1s, C2, C4bpa, C4bpb, Ca3, Calm2, Capn15, Carhsp1, Ccdc80, Ccl6, Cd302,
Cd74, Cdc50a, Cdh17, Cdo1, Cisd1, Clec4f, Clpx, Cmtr1, Col4a1, Comt, Cox5a, Cp, Cpb2, Csrp1, Ctss, Cxcl12, Cycs, Cyp2a2, Cyp2c11, Cyp2c22, Cyp2e1, Cyp51, Cyp7a1, Dab2ip, Dapk1,
Depp1, Dgat2, Dio1, Dlc1, Dmgdh, Dnase1l3, Dpyd, Dynll1, Dynlt3, Echdc2, Eef1b2, Egfr, Eln, Enpep, Ergic1, F10, Fabp1, Fabp7, Fasn, Fbxl5, Fbxo9, Fcna, Fdft1, Fetub, Fgb,
Fmo1, Fndc3a, G0s2, G6pc1, Gbe1, Gck, Gckr, Gldc, Glod5, Glul, Gnmt, Gnpnat1, Grhpr, Gsap, H1f0, Hadh, Hao2, Helz2, Hmga2, Hmgn1, Hnrnpk, Hp, Hrg, Hspa5, Hspa8,
Hspe1, Hypk, Ibsp, Id2, Idi1, Ifngr1, Igfbp3, Inhbe, Inpp5d, Insig2, Irf1, Irf7, Irf9, Isca2, Itih4, Itm2c, Itpa, Kank1, Khk, Pnp, Kmo, Kynu, Lcat, Ldha, Ldhal1,
Lhpp, Lipc, LOC100910973, LOC120101643, LOC685548, Lrp1, Lsr, Luc7l2, Lypla1, Lyve1, Macroh2a1, Mal2, Man1a1, Map2k5, Mgat3, Mgat4b, Mgst1, Mpc1, Mrfap1, Mrpl15, Msmo1, Mtarc1, Mtch2, Mvd, Myh9,
Napa, Ndufb8, Nfe2l2, Nit2, Nlgn2, Notch2, Npc2, Nptxr, Nr1h4, Nrep, Nsdhl, Nsmaf, Nt5e, Oaf, Oas1k, Osgin1, Ostf1, Pah, Papss2, Pecr, Pemt, Pgap6, Phlda3, Pklr, Plaat3,
Plac8, Plg, Pmvk, Pnrc1, Pon1, Pon2, Popdc2, Ppa1, Ppp1r3c, Prodh1, Prodh2, Prph, Psmb2, Psmb9, Pttg1ip, Rab38, Ran, Rarres2, Rdh11, Reln, RGD1309362, RGD1565157, RGD1565889, Rnase4, Rpl23,
Rpl32, Rpl6, Rps3a, RT1-Da, Sc5d, Sdhb, Selenop, Serpina10, Serpina3m, Serpind1, Sert1, Shfl, Sigmar1, Skap2, Slc16a1, Slc19a2, Slc25a30, Slc34a2, Slpi, Smad5, Smim14, Smpd1, Snrnp25, Snw1, Sparc,
Srd5a1, St3gal6, Stac3, Sub1, SULT1C1, Sult2a1, Sumo3, Tacr1, Tagln2, Tars1, Tbca, Tfrc, Timm8a1, Tm9sf2, Tmed9, Tmem11, Tmem150a, Tpt1, Tram1, Tsc22d1, Tspan3, Tst, Ttc13, Ttn, Tubb4b,
Txnip, Tyrobp, Ube2l6, Unc50, Upb1, Uqcrh, Urah, Usp18, Vkorc1, Vps51, Vtn, Xpc, Zfhx4, Zfp36l1
